# CPC006 HCC515 24H-3-methyladenine-10.0

Organism: Homo sapiens
Source: Enrichr library LINCS L1000 Chem Pert
Set type: genes differentially expressed after treatment with a drug or compound
Resource: https://clue.io/

Up-regulated or higher (16):
SLC22A1, ADAP1, ABCC3, PLEKHH3, PLXNA1, IDH2, RFX1, OGT, DUSP7, ITGA2B, CYP3A43, SPR, CHD3, ECHDC1, DYNC1LI2, AMPH

Down-regulated or lower (10):
CHRNG, MTCL1, CAPN1, NIPSNAP1, DDR1, LPGAT1, CD7, ABHD5, ATP7A, PDIA6
